# CPC014 PHH 24H-BRD-A60245366-10.0

Organism: Homo sapiens
Source: Enrichr library LINCS L1000 Chem Pert
Set type: genes differentially expressed after treatment with a drug or compound
Resource: https://clue.io/

Up-regulated or higher (54):
- ADCK2 (aarF domain containing kinase 2)
- PODNL1 (podocan like 1)
- PSEN2 (presenilin 2)
- TMEM62 (transmembrane protein 62)
- ICA1 (islet cell autoantigen 1)
- ARPC4 (actin related protein 2/3 complex subunit 4)
- ALDH6A1 (aldehyde dehydrogenase 6 family member A1)
- IGFALS (insulin like growth factor binding protein acid labile subunit)
- OR1D2 (olfactory receptor family 1 subfamily D member 2)
- CPOX (coproporphyrinogen oxidase)
- EID1 (EP300 interacting inhibitor of differentiation 1)
- MCFD2 (multiple coagulation factor deficiency 2, ER cargo receptor complex subunit)
- LINC00472 (long independently transcribed non-coding RNA 472)
- CD68 (CD68 molecule)
- ACVR2A (activin A receptor type 2A)
- DPT (dermatopontin)
- UBR5 (ubiquitin protein ligase E3 component n-recognin 5)
- TP53BP1 (tumor protein p53 binding protein 1)
- TMEM131L (transmembrane 131 like)
- ZNF512B (zinc finger protein 512B)
- LDB3 (LIM domain binding 3)
- ULK2 (unc-51 like autophagy activating kinase 2)
- HTR3A (5-hydroxytryptamine receptor 3A)
- LIMCH1 (LIM and calponin homology domains 1)
- GATD3 (glutamine amidotransferase class 1 domain containing 3)
- UMPS (uridine monophosphate synthetase)
- THAP11 (THAP domain containing 11)
- CPNE6 (copine 6)
- CEP104 (centrosomal protein 104)
- IFT46 (intraflagellar transport 46)
- TSR3 (TSR3 ribosome maturation factor)
- DICER1 (dicer 1, ribonuclease III)
- PTBP2 (polypyrimidine tract binding protein 2)
- CD6 (CD6 molecule)
- IGF2R (insulin like growth factor 2 receptor)
- EIF5A (eukaryotic translation initiation factor 5A)
- PDE4DIP (phosphodiesterase 4D interacting protein)
- EIF2S1 (eukaryotic translation initiation factor 2 subunit alpha)
- CMAS (cytidine monophosphate N-acetylneuraminic acid synthetase)
- TGFB2 (transforming growth factor beta 2)
- TMEM161A (transmembrane protein 161A)
- HEY1 (hes related family bHLH transcription factor with YRPW motif 1)
- ZYX (zyxin)
- KCNK7 (potassium two pore domain channel subfamily K member 7)
- EPHA2 (EPH receptor A2)
- FKBP1A (FKBP prolyl isomerase 1A)
- TCF20 (transcription factor 20)
- CLEC7A (C-type lectin domain containing 7A)
- HTT (huntingtin)
- PPFIBP2 (PPFIB scaffold protein 2)
- KDM6A (lysine demethylase 6A)
- QKI (QKI, KH domain containing RNA binding)
- NR2F2 (nuclear receptor subfamily 2 group F member 2)
- NR3C1 (nuclear receptor subfamily 3 group C member 1)

Down-regulated or lower (189):
ABHD2 ABI2 ACTC1 ADM AHR ALDH7A1 AMOT ANKRD12 ANXA11 AP5S1 APBB2 APOC4 APOE ARHGAP28 ARHGEF7 ARTN ASCL1 ASGR1 ASGR2 ASIC2 ATF5 ATP2A2 ATP2B3 ATP5ME ATP7A
ATXN7L1 AUP1 B3GNT3 BCL2A1 BCORL1 BDH2 BMAL1 BNC2 C19orf53 C6 CA12 CACNA1I CACYBP CADM4 CALM1 CAMSAP2 CANT1 CAPN1 CAPRIN1 CAPRIN2 CARD10 CARTPT CASKIN2 CASP2 CASP5
CBLL1 CCL18 CCL5 CCR3 CCT3 CD200 CD33 CD40 CD47 CD81 CDK1 CDK2 CEBPD CEP135 CEP72 CEP83 CERS4 CHN2 CLCN7 CLIC4 CLN3 COASY COL8A1 COPE CORIN
CRB1 CREBL2 CSTF1 CYP4B1 DAP DDIT4 DHRS2 DNAJC9 DNASE2 DOCK2 DPF2 DPY19L2P2 DRD1 DSG2 DST DUSP4 EHMT1 EMX1 ENGASE ENPP1 EP300 ERAP1 ERAP2 ERGIC3 F10
FAM120A FAM163A FBP2 FXYD5 FYN GFAP GJB5 GNB5 GNG5 GPAA1 GPRC5B GRN GUCY1B1 GYS1 HBS1L HLA-DOA HLA-DRA HNRNPA3 HS2ST1 IKBKB IQGAP1 JADE2 KAZN KCND3 KCNG1
KCNH4 KIF17 KIR3DX1 KPNA3 LAIR1 LAPTM5 LAT2 LDLR LIMS1 LMAN1L LOC644450 LRRFIP2 MACROH2A2 MAP2K5 MBNL2 METRN METTL4 MISP MNAT1 NAXD NOC2L NRG1 OLR1 PCK2 PDPK1
PGRMC1 PHKB PIK3C2B PIN1 PLS1 PLSCR1 PRLH PSG1 PSMD2 RAI14 RASA1 RASGRP2 RIPOR1 RPAP1 RPIA RSRP1 SGCB SLC35F6 SOCS2 SPAG1 STK10 SYNGR3 TARBP1 TBP TCF12
TMEM230 TMEM231 TMEM267 TNFRSF21 TRAPPC11 UBE2J1 USP14 XK ZDHHC6 ZNF821 ZNF862 ZSCAN5A ZSWIM1 ZSWIM8
